Organism: Homo sapiens
Source: Enrichr library LINCS L1000 Chem Pert Consensus Sigs
Set type: genes differentially expressed after treatment with a drug or compound
Resource: https://maayanlab.cloud/sigcom-lincs/#/Download

Up-regulated or higher (249):
CA2, RBBP8, PKP4, SCNN1A, VTCN1, PIP, FIBP, ADD3, PDZK1, ABHD11, HPSE, ATP6V1A, SELENOP, CASP1, ABCC5, KCNN3, UCHL3, MRPS16, DYRK3, CRABP2, CREG1, COL15A1, OPLAH, TFF1, BIRC3,
SULT1C2, SERPINB1, GLO1, TBC1D9, GSTM2, CCL4, C2CD5, AQP1, AKR7A3, PLAAT4, NQO2, SST, TNFSF10, COX8A, SLC17A7, SULT1A1, MRPS10, CHP1, FCGBP, CYP1B1, PSME2, HMGN3, PRKACA, NRN1, UCP2,
CAVIN3, STX1A, TGFA, PRKCD, GALNT6, PTP4A3, MAB21L2, ENPP4, CSNK2B, MAPK14, CFB, MVP, GUK1, SLC67A1, NHERF1, EPHX1, NPY1R, CYP26B1, POLR2J, AKR1B10, PIK3R3, TIMP3, PDZD8, ARPC1A, USP14,
CACYBP, PHKB, CIB1, SKP2, DRAP1, CPOX, SNAP25, LGALS3BP, FBXO2, KCTD14, ACADVL, ARHGAP29, PPP1R3C, FAH, SRPK1, AKR1C3, WIPI1, TSPAN4, ATOX1, BSG, PLVAP, PLK2, LAMP2, PRSS3, RPS4Y1,
NAMPT, CCNE2, RNF167, PTPRD, HILPDA, TFPI2, BTK, CFD, RAPGEF5, TMEM14B, CFLAR, CDKN2C, ARF3, NDUFS8, BBOX1, LRP10, SIX1, DYSF, TLE1, SERPINI1, SH3GLB2, ENOPH1, CARMIL1, NEBL, HSPA4L,
HLA-DQA1, POLR2L, PSMB9, VPS28, ATP6V1D, WASHC3, BCAM, PTGER3, NDUFV1, KLHDC3, CYB5A, RNF5, COXFA4L2, TRPS1, TFDP2, CD22, CAP2, TXNRD1, BAMBI, SKAP2, ZIC1, CETN2, EFHD1, OLFM1, RAB40B,
DMBT1, ATP6V0D1, NR2F2, CCNH, METRN, AZGP1, CUTA, STC1, ALDH7A1, SOX2, S100A11, POLR1D, RTN3, IFITM1, CYP1A1, IFIT1, MYCBP, ALDOA, BLVRB, CES2, UQCRQ, CASP10, GPX3, ADGRE1, GNAI2,
MGST3, C2CD2L, POSTN, GLRX2, FAM107A, DCTN3, ISG15, ADAMTS5, NAT1, CA12, TMEM106C, COG2, AKR7A2, CDKN1B, SASH1, SELENBP1, CP, PRKCI, DNM1L, PXMP2, PBK, CCND3, ZNF706, SOBP, STAB1,
LY6H, PNPLA2, HSD17B8, IPO13, ASPN, GCLM, DHRS1, POP5, CXCL14, S100A9, COX6A1, NTRK2, CRYAB, SCGB1D2, PSME1, FABP7, NPEPL1, CXCL1, ATP5PD, BPHL, KCNJ16, FXYD2, PDZK1IP1, CLMN, PLAAT3,
TRHDE, MICB, SCGB2A2, PEBP1, MPC2, PLEKHF2, GPRC5B, AKR1C2, TALDO1, MAN2B1, AKR1C1, ABCG2, CITED2, CCK, CCDC85B, DNAJC6, PCDH17, LCN2, RELN, TGFB1, DCAF10, PIH1D1, ASRGL1, ADGRF5

Down-regulated or lower (245):
ABCA8 ADGRG1 ADH5 ADI1 AK4 AKAP7 ALCAM AMIGO2 ANKRD10 APOC1 ARG2 ARPC4 ATF3 ATF5 ATP11B ATP8A1 ATP9A AUTS2 BAZ2B BCHE BCLAF1 BRD1 C2CD2 C7 CASD1
CASK CCND1 CCNT2 CCR2 CD163 CD69 CD9 CDC42EP3 CDH3 CDK5R1 CEACAM6 CEBPA CIAO3 CNN2 CPE CPM CRELD2 CSGALNACT1 CTNND1 CTPS1 CTSV CTSZ DAPK1 DCTD DDX17
DLK1 DPH2 DPYSL3 DSG3 DUSP2 DUSP3 DUSP4 ECM2 ECPAS EIF2S3 EPCAM ERBB2 FBXO11 FBXO21 FERMT1 FGG FHL1 FILIP1L FLOT2 FOXD1 FOXO1 FRY FSD1 GAL GALNT12
GALNT7 GBP2 GNAS GOLM1 GPR18 GSPT2 HACD1 HDGFL3 HERPUD1 HMGA2 HMGCR HNRNPA0 HNRNPM HOPX HPGD HSD11B1 HSD17B11 HSPA8 ID4 IL20RA IRF8 IRS2 ISG20 ITGA6 JCHAIN
JMJD1C KCNN2 KCNN4 KCTD5 KIT LAMP5 LDLR LEF1 LEPR LGR5 LHFPL2 LPIN1 LRRC49 LYZ MACF1 MAFF MAGEA3 MAGED1 MAP3K5 MAP4K4 MCM5 MEOX2 MEX3C MMP10 MMP7
MN1 MREG MS4A4A MS4A6A MSMB MTHFD2 NAXD NDN NFKBIA NKX3-1 NT5E NUP58 ODC1 OLFML3 OPN3 P2RY14 P3H2 P4HTM PCBD1 PCTP PDE4D PDGFRA PDLIM5 PEG3 PFKP
PKP1 PLAT PLAU PLN PMEPA1 PMM2 PMP22 POLE2 PPIE PPP2R3C PRAME PRKACB PRKCA PRKCH PRKX PSMB10 PTGER4 PTGIS PTPN13 PTPRE PYCR1 RAD23B RAMP1 RANBP2 RBM38
REEP1 RGS1 RHOBTB3 RIMS3 RLF RNF130 RPS6KA2 RPS6KA3 RRP12 RRS1 S100A10 S100A2 S100A6 S100P SC5D SCD SCMH1 SEMA3C SERPINE1 SGK1 SH3YL1 SIK1 SLC2A10 SLC35D1 SLC35F2
SLC47A1 SLC7A5 SOCS2 SORL1 SOX11 SPP1 SQLE SRC ST6GAL1 ST6GALNAC2 SYNE2 TAF1D TBX3 TGFB1I1 TGIF1 TLE4 TMEM43 TMEM45A TMEM47 TMEM87A TMPRSS2 TNFRSF12A TNFSF4 TNIP2 TNNC1
TPM2 TRAF4 TRIB2 TRIT1 TSPAN3 TSPAN8 TSPYL5 UBE2E1 UFC1 UGDH USP7 VAPB XBP1 YRDC ZEB2 ZFP36L2 ZKSCAN7 ZNF274 ZNF532 ZNF586

Gene set: Saha
